Gene list: Sulfaphenazole-1695 mg/kg in Water-Rat-Kidney-3d
Species: Rattus norvegicus
Database: Enrichr library DrugMatrix
Set type: genes differentially expressed in rat or human cells and tissues after a compound
Resource: https://ntp.niehs.nih.gov/drugmatrix/

Up-regulated or higher (331):
Ppp2r1b Cisd3 Ndufaf8 Rbpms2 Stmp1 Fmo1 Eif5 Tcp1 Ppp1r1b Mif Taldo1 Id3 Gadd45a Glod5 Copz1 Arid2 Hnrnpk Furin Cnpy3 Bckdk Dpp4 Mecom Sert1 Echs1 Chmp5
Bzw1 Slc2a5 L1cam Nudt16l1 RGD1564906 Gstp1 Ehhadh Kmo Etnk1 Atp6ap2 Cxcl10 Sdhd Pecr Fbxo7 Ndufs7 Cux1-ps1 Selenop Cpt1a Degs1 Atp1b3 Ndrg1 Nherf1 Plac8 Cyp4a8 Cdh1
Nlgn2 Aadat C13h1orf115 Vdac2 Cmpk1 Smagp Calm3 Cryz HIST1H4B Hipk1 Ube2l3 Hadh Dhtkd1 Psmd2 Atp5mc3 Rhot1 Trappc1 Atp6v1c1 Ivns1abp Larp4b Clpx Phb2 Me1 Slco4a1 Tmem50a
Rin2 Eif4g2 Mrfap1 Atp5mc2 Nit1 Plau Papss2 Wbp2 Ctbp1 Akr1b1 Grn Mrpl52 Rps8 Gpha2 Lamtor1 Folr1 Tmem176a Agpat1 Prps1 Gabarap Csde1 Ephx1 Emc3 Pccb Atp1b1
LOC120102456 Slc3a1 Acaa1b Bri3 Adi1 Bkgd Pbld1 Aldh6a1 Id2 Acss2 Tmed10 Usp2 Kcna2 Rmnd5a Slc7a12 Podxl Prkar2a Tomm22 Aspa Rack1 Pyroxd2 Sccpdh Slpi RT1-Da Agxt2
Comt Slc38a3 Hnrnpm Wdr83os Btbd2 Agrn Sec31a Hk1 Cib1 Stard7 UGT1A6 Mrps12 Glyatl2 Snx5 Gstm1 Eef1g Nedd4 Manba Ciapin1 Maf1 Sypl1 Plod2 Itm2c Skap2 Tmem134
Gsta2 Selenbp1 Ddx27 Gars1 Cnn3 Ubqln1 Hadhb Mbd3 Rab11a Coprs Acsl3 Slc7a7 C1qbp Adtrp Cdo1 Rab11b Ubqln4 Trappc2 Pole4 Ube2f Dek Anp32e Ypel3 Thada Isg20l1
Anxa5 Adora3 Hsbp1 Cth Clp1 Adss2 Gnb1 Txnip Cisd1 Igsf11 Ptpro Ppp2ca Btg2 Kat2b Pgap6 Cyp3a23-3a1 Tjp1 Sumo3 Slco1a8 Tle5 Psma1 Rps3a Pnp Hnmt Slc22a18
Alb Herpud1 Macrod1 Sdcbp Mgst1 Gclc Dst Fbxo21 Coa5 Glul Kgd4 Dusp2 Tpt1 Atp6v1a Slc6a18 C17h6orf62-ps1 Pcbp1 Sptbn1 Prdx1 Rheb Canx Umod Cyp2c6 Slc22a1 Abhd14b
Pxmp4 Sdhb Ctdsp1 Src Pabir1 S100a1 P4hb Aldh3a2 Il33 Upb1 Hbs1l Puf60 Ndufb11 Fbxl5 Psat1 Lrpap1 Gstt3 Akr7a3 Hmgn1 Fcgr3a Dusp7 Ankrd46 Cyp2e1 Nme3 Rnf10
Mllt6 Ndel1 Pawr Pah Ccni Cyb5a Lamp1 Pgam1 Slc17a5 Ccdc47 Acadm Mal2 Ube2r2 Slc25a3 Scp2 Slc38a2 Supt16h Tst Fads1 Acox1 Nr1h4 S100a4 Abhd14a Tmlhe Adhfe1
Sf3b2 Uso1 Esd Kansl2 Sostdc1 Cndp1 Akr1b15 Pkig Cd74 Cox19 Sec11a Npm1 Prelid1 Cul3 Pttg1ip Copa Snx3 Rraga Ddc Aifm1 Ak3 Nus1 Plekhb2 Slc22a2 Rnpep
Ndufa3 Slc19a1 Tspan3 RGD1561181 Ppp2cb Ldha Rnf5 Eef1b2 Rtl8a Tsc22d1 Sod1 Rere Acaa2 Higd2a Map4k3 Cd63 Ube2z Adh1c Rab29 Popdc2 Bloc1s2 Kiaa1191 Serp1 Septin4 Srsf5
Snw1 Lypla2 Ugdh Tmt1a Pck1 Dock8

Down-regulated or lower (269):
Abcc4, Abi1, Acadl, Acads, Acsm2, Actr10, Adamts1, Agtrap, Alas2, Alcam, Ankrd13c, Anpep, Anxa1, Apcs, Apoa2, Apoe, Arl6ip5, Asxl1, Atp2b1, Atp5f1a, Atp5f1d, Atp5mc1, Atp5mf, Atp5pb, Atp5po,
Atp6v1f, B3galnt1, Baat, Banf1, Bckdhb, Bnip3l, Btf3, C5h1orf210, Calb1, Capn15, Cavin1, Cavin2, Ccdc17, Ccn2, Ccnt2, Cdc42, Cdc50a, Cdhr5, Cdk1, Ces1c, Cfl1, Chchd3, Chd1l, Churc1, Cideb,
Clns1a, Cltrn, Cmc1, Col6a3, Cope, Cops4, Cops6, Cotl1, Cox7b, Cpd, Cryab, Cstb, Ctsl, Cxxc5, Cycs, Dcn, Dcxr, Defb1, Desi2, Dgkg, Diaph1, Dio1, Dnajc15, Dnpep, Dohh,
Dot1l, Dusp11, Dyrk2, Eef2, Egf, Eif4a1, Eif4e, Emc10, Enpep, Epcam, Eps8, Espn, Ethe1, Faap24, Fahd2a, Fbln5, Fbp1, Fbxw5, Fgf9, Flna, Fos, Fth1, Fxyd2, Fyttd1, G6pc1,
Gda, Gpr21, Gpx3, Grhpr, H1f0, Hmgb1, Hrg, Hspa5, Hspa8, Hspe1, Ibsp, Igfbp5, Inhbe, Inmt, Irak1, Irf2bpl, Jmjd1c, Junb, Kank1, Kdm5b, Khk, Klf4, Klf6, Krt7, Lactb2,
Lamp2, Lamtor2, Ldhal1, Lman1, LOC103690178, Lrp2, Lyz2, Maf, Manf, Map3k12, Med1, Memo1, Mgp, Mmp2, Mpc1, Mpnd, Mpst, Mrpl16, Mrpl18, Mrpl27, Mrps23, Mrps35, Msl2, Msrb1, Mtdh,
Mxd4, Myh9, Naxd, Ndufa5, Ndufb8, Ndufs2, Ndufs6, Ndufv2, Nedd4l, Nedd8, Nf1, Nfib, Nme2, Nptxr, Nt5e, Nudt4, Ostf1, Pacc1, Paics, Palm2akap2, Papola, Pcolce, Pdcd2, Pdpk1, Pfdn5,
Pgcka1, Plaat3, Pop5, Prodh2, Prxl2b, Psma5, Psmb3, Psmb4, Psmb7, Psmc2, Psmd6, Psph, PTHR1, Pts, Rab5if, Ran, Rarres2, Rbis, Rbp1, Rcor1, RGD1565157, Rida, Rmi1, Rnaset2, Rpl10,
Rpl23, Rpl32, Rpl35a, Rps10, Rps15, Rps17, Rps20, Rps6, Rpsa, S100a16, Sars1, Scn4a, Sdf4, Secisbp2l, Selenof, Selenoh, Selenow, Sephs1, Sertad2, Slc16a1, Slc22a12, Slc25a30, Slc4a4, Smad5, Smim7,
Son, Sorbs1, Sparc, Spp1, Spp2, Stmn1, Stt3b, Tagln, Tagln2, Tarbp2, Tardbp, Tbca, Tceal9, Tff3, Tgm2, Tgoln2, Timm10, Tmed7, Tnfrsf12a, Tnfsf12, Tpm2, Trak1, Trappc5, Trio, Trpm7,
Tsc22d4, Tsen34, Tuba1b, Txn1, Tyrobp, Uap1l1, Uba2, Uqcc2, Uqcrh, Urod, Use1, Uty, Vegfa, Vps51, Washc3, Wbp1l, Wsb2, Ybx1, Zfp36l1
